# SP110

Organism: Homo sapiens
Source: Harmonizome dataset CM4AI KOLF21J CRISPRi Gene Perturbation Atlas
Set type: gene perturbation
Association: gene-gene perturbation associations by differential expression of gene A following perturbation of gene B
Measurement: gene expression by RNA-seq

SP110 nuclear body protein. The nuclear body is a multiprotein complex that may have a role in the regulation of gene transcription. This gene is a member of the SP100/SP140 family of nuclear body proteins and encodes a leukocyte-specific nuclear body component. The protein can function as an activator of gene transcription and may serve as a nuclear hormone receptor coactivator. In addition, it has been suggested that the protein may play a role in ribosome biogenesis and in the induction of myeloid cell differentiation. Alternative splicing has been observed for this gene and three transcript variants, encoding distinct isoforms, have been identified. [provided by RefSeq, Jul 2008] (NCBI Entrez Gene Database, 3431)

Increased expression (223):
SPDYE6, BTC, PRSS41, NDST4, PDYN, HES3, DPEP2, CASP4, ADTRP, SH2D6, PRELP, CELF3, OR5B12, KBTBD13, SLC22A16, GPR6, PLVAP, CFHR4, PLEKHG7, UPK3A, AKAP14, MS4A4E, ZNF560, GJB5, TDRD9,
GLRA3, KCNE2, CD69, C8orf74, SPDYE11, TMEM121, GRP, OIT3, GNAT3, THRSP, GPR132, CSTL1, SLC22A13, SLC16A8, PLCH2, SIGLEC9, GPR26, SLC39A5, GFI1, TRAT1, GPAT2, KLF14, DPEP2NB, SEPTIN14, GBP6,
GPX5, STMN4, TSPAN1, NGEF, UGT2B7, LEKR1, MROH5, MISP3, SMIM36, CALHM5, WASL-DT, LRRC8C-DT, CSP2, H2BK1, LOC122526780, GREP1, IHO1, STPG3, PLPP4, COX8C, TAS1R1, DSG1, CLDN2, CFAP99, PTPRQ,
OR1F1, COXFA4L2, FOXD1, ISM2, DNMT3A, MEOX1, SLPI, MSX2, ARHGAP15, PP2D1, ALG10B, RBM44, SBSN, IL3, DMBX1, C1orf162, NPIPB9, OR2A25, PKLR, CPSF4L, LCN8, C2orf66, WFDC8, ADAM2, MAMLD1,
MAB21L3, C2CD4A, SHISA8, BTNL8, PIH1D2, SLC52A1, C10orf120, ZNF366, IL17REL, TMEM132E, KCNK4, LYPD5, OR56A3, ADGRA1, RRH, TEKT2, MOS, KCNA7, TM4SF19, ADRA2A, TMEM255A, ZNF831, BTG4, GOLGA8R, CFP,
SLC38A3, IBSP, TEX19, ANKS4B, P2RX6, C20orf144, FAM135B, HLA-DQA1, SCNN1B, PDCD1LG2, AGAP2, CFB, FOSB, ANGPTL6, NPR3, CD226, FUT3, GFRA3, GALNT15, ZNF648, PTCRA, ANGPTL3, PTPN6, AQP1, OR14A2,
AOC1, LYZL4, TEX36, TMEM184A, IL18R1, ACKR2, LEP, PTGDR, SLC10A5, LST1, PLXNA4, SPINT4, AGAP1, ATP11B, FAM184B, XCL1, RFX3, TTN, PSMC3IP, RETSAT, EIF2AK1, NEK8, ST6GALNAC6, TACC3, PEPD,
TMEM178A, CCDC81, GPR180, CASQ1, PLAC8L1, RBM12B, SCAF1, PMS2, TNK2, DCAF4L1, HYCC2, UBE2L5, SUPT6H, TRAP1, LECT2, CDHR4, ADAMTSL4, MST1, SDR42E2, OR2AG2, CSPG4, ATP13A4, IL21R, TREH, CPLX4,
BMP6, NSUN4, JMJD6, IER2, BLVRA, ZNF581, FBRS, NF1, NTMT1, HIPK4, ABI2, NHLRC3, AKIRIN2, PITPNM1, SNX17, IFFO1, TROAP, IL27RA, SLC7A7, BIRC6, TTLL12, TP53I11, RRAGC

Decreased expression (92):
GNRH1, FGF20, FOXP3, MMP3, IFIT2, ZNF211, SCN3B, ABHD1, ACSM1, ATP1A4, PADI3, EQTN, ADH4, MCOLN3, GPR183, PTGER4, GABRA4, PKP1, CD37, USP26, ARHGEF38, KPNA7, SIDT1, EPHA10, RBM24,
EPOP, GDPD4, TEKTIP1, OTOP2, TEX46, H4C14, SPMIP11, PCDHAC1, RHCE, TTC16, FMO3, NRIP2, P2RX7, KLF4, UBQLN4, PLEK2, NHLH1, RHBG, FAM162A, KAT2B, RAB24, PRSS51, SMPD2, TBCEL, CA8,
RBP5, HID1, MTM1, TTLL9, WDR76, PROX1, ADAMTS5, SH3BP4, C9orf40, BAZ1A, MAP3K8, RUNDC3B, SPA17, C8orf33, CORO7, FZR1, ATXN1L, SCAPER, MAPKAPK3, ACOX3, ID4, REC114, SPDYE2B, SULT1A3, KRABD5,
RPL3L, TSPYL5, SCTR, PRDM2, SMIM18, GLRX, TXNIP, ARCN1, BARD1, ZSWIM4, SPMIP4, RPS6KA6, INTS3, SLC45A4, STAU2, SURF6, GEMIN2
